# CPC012 SKB 24H-t542500-10.0

Organism: Homo sapiens
Source: Enrichr library LINCS L1000 Chem Pert
Set type: genes differentially expressed after treatment with a drug or compound
Resource: https://clue.io/

Up-regulated or higher (85):
- GOLGA2 (golgin A2)
- CYP4F3 (cytochrome P450 family 4 subfamily F member 3)
- CCDC177 (coiled-coil domain containing 177)
- NR1H2 (nuclear receptor subfamily 1 group H member 2)
- CD163 (CD163 molecule)
- ATP2B2 (ATPase plasma membrane Ca2+ transporting 2)
- HERC6 (HECT and RLD domain containing E3 ubiquitin protein ligase family member 6)
- ARHGAP6 (Rho GTPase activating protein 6)
- EMILIN1 (elastin microfibril interfacer 1)
- CYP1A2 (cytochrome P450 family 1 subfamily A member 2)
- CDK4 (cyclin dependent kinase 4)
- BTN2A2 (butyrophilin subfamily 2 member A2)
- APMAP (adipocyte plasma membrane associated protein)
- PRPF18 (pre-mRNA processing factor 18)
- PNP (purine nucleoside phosphorylase)
- CARMIL1 (capping protein regulator and myosin 1 linker 1)
- APOBEC3A (apolipoprotein B mRNA editing enzyme catalytic subunit 3A)
- EPOR (erythropoietin receptor)
- ANGPT2 (angiopoietin 2)
- MPC2 (mitochondrial pyruvate carrier 2)
- HEXIM1 (HEXIM P-TEFb complex subunit 1)
- GRB10 (growth factor receptor bound protein 10)
- ACAT2 (acetyl-CoA acetyltransferase 2)
- GUCA1A (guanylate cyclase activator 1A)
- CHD3 (chromodomain helicase DNA binding protein 3)
- NALF2 (NALCN channel auxiliary factor 2)
- DIPK2B (divergent protein kinase domain 2B)
- CDC14B (cell division cycle 14B)
- CASC3 (CASC3 exon junction complex subunit)
- DDIT4 (DNA damage inducible transcript 4)
- AP1S1 (adaptor related protein complex 1 subunit sigma 1)
- CCHCR1 (coiled-coil alpha-helical rod protein 1)
- TATDN2 (TatD DNase domain containing 2)
- UBE2C (ubiquitin conjugating enzyme E2 C)
- CLEC16A (C-type lectin domain containing 16A)
- FAM184A (family with sequence similarity 184 member A)
- FRZB (frizzled related protein)
- SLC25A46 (solute carrier family 25 member 46)
- DDX28 (DEAD-box helicase 28)
- CNIH4 (cornichon family member 4)
- MBD3 (methyl-CpG binding domain protein 3)
- CNOT4 (CCR4-NOT transcription complex subunit 4)
- DGCR6L (DiGeorge syndrome critical region gene 6 like)
- GZMH (granzyme H)
- CACNA1I (calcium voltage-gated channel subunit alpha1 I)
- LRRC14 (leucine rich repeat containing 14)
- ASGR2 (asialoglycoprotein receptor 2)
- CAPRIN2 (caprin family member 2)
- CD84 (CD84 molecule)
- GJA4 (gap junction protein alpha 4)
- DAG1 (dystroglycan 1)
- BNIP3L (BCL2 interacting protein 3 like)
- FAM163A (family with sequence similarity 163 member A)
- HRC (histidine rich calcium binding protein)
- HDGFL3 (HDGF like 3)
- RAB3GAP2 (RAB3 GTPase activating non-catalytic protein subunit 2)
- TGFB3 (transforming growth factor beta 3)
- TAF1A (TATA-box binding protein associated factor, RNA polymerase I subunit A)
- ITGA4 (integrin subunit alpha 4)
- CHMP4A (charged multivesicular body protein 4A)
- BIN3 (bridging integrator 3)
- AKAP1 (A-kinase anchoring protein 1)
- GDF10 (growth differentiation factor 10)
- PNMA2 (PNMA family member 2)
- DDB2 (damage specific DNA binding protein 2)
- NSUN5P1 (NSUN5 pseudogene 1)
- TMEM230 (transmembrane protein 230)
- RAI14 (retinoic acid induced 14)
- ATF7IP (activating transcription factor 7 interacting protein)
- CREBL2 (cAMP responsive element binding protein like 2)
- C19orf53 (chromosome 19 open reading frame 53)
- ENPP1 (ectonucleotide pyrophosphatase/phosphodiesterase 1)
- SLC35B1 (solute carrier family 35 member B1)
- DYNC1LI1 (dynein cytoplasmic 1 light intermediate chain 1)
- ITCH (itchy E3 ubiquitin protein ligase)
- PGRMC1 (progesterone receptor membrane component 1)
- SLC17A7 (solute carrier family 17 member 7)
- ATP2A3 (ATPase sarcoplasmic/endoplasmic reticulum Ca2+ transporting 3)
- GAA (alpha glucosidase)
- LIMK2 (LIM domain kinase 2)
- TGFBR2 (transforming growth factor beta receptor 2)
- FN1 (fibronectin 1)
- GYS1 (glycogen synthase 1)
- NOX4 (NADPH oxidase 4)
- HUS1 (HUS1 checkpoint clamp component)

Down-regulated or lower (117):
- ABCC6 (ATP binding cassette subfamily C member 6)
- ABCC8 (ATP binding cassette subfamily C member 8)
- ABHD2 (abhydrolase domain containing 2, acylglycerol lipase)
- ABI2 (abl interactor 2)
- ACO2 (aconitase 2)
- ACSL5 (acyl-CoA synthetase long chain family member 5)
- ADAM17 (ADAM metallopeptidase domain 17)
- ADH5 (alcohol dehydrogenase 5 (class III), chi polypeptide)
- AKIRIN2-AS1
- AKR1A1 (aldo-keto reductase family 1 member A1)
- ALG12 (ALG12 alpha-1,6-mannosyltransferase)
- AMT (aminomethyltransferase)
- AMZ2 (archaelysin family metallopeptidase 2)
- ANK1 (ankyrin 1)
- ANKRD12 (ankyrin repeat domain 12)
- AP3D1 (adaptor related protein complex 3 subunit delta 1)
- APEH (acylaminoacyl-peptide hydrolase)
- ARHGAP25 (Rho GTPase activating protein 25)
- ASAP2 (ArfGAP with SH3 domain, ankyrin repeat and PH domain 2)
- ASB9 (ankyrin repeat and SOCS box containing 9)
- BAD (BCL2 associated agonist of cell death)
- BCR (BCR activator of RhoGEF and GTPase)
- BNIP3 (BCL2 interacting protein 3)
- BTF3 (basic transcription factor 3)
- C2CD2L (C2CD2 like)
- CACNB1 (calcium voltage-gated channel auxiliary subunit beta 1)
- CACNG5 (calcium voltage-gated channel auxiliary subunit gamma 5)
- CALML5 (calmodulin like 5)
- CATSPERG (catsper channel auxiliary subunit gamma)
- CAV1 (caveolin 1)
- CCDC22 (CCC complex scaffolding subunit CCDC22)
- CCR1 (C-C motif chemokine receptor 1)
- CD53 (CD53 molecule)
- CD55 (CD55 molecule (Cromer blood group))
- CD81 (CD81 molecule)
- CDHR1 (cadherin related family member 1)
- CENPE (centromere protein E)
- CEP97 (centrosomal protein 97)
- CFAP298 (cilia and flagella associated protein 298)
- CHRNG (cholinergic receptor nicotinic gamma subunit)
- CIAPIN1 (cytokine induced apoptosis inhibitor 1)
- CLOCK (clock circadian regulator)
- CNOT3 (CCR4-NOT transcription complex subunit 3)
- CNOT8 (CCR4-NOT transcription complex subunit 8)
- CPNE6 (copine 6)
- CR2 (complement C3d receptor 2)
- CSF1 (colony stimulating factor 1)
- CSGALNACT2 (chondroitin sulfate N-acetylgalactosaminyltransferase 2)
- CSN1S1 (casein alpha s1)
- CSNK1G1 (casein kinase 1 gamma 1)
- CUL4B (cullin 4B)
- CYP2C9 (cytochrome P450 family 2 subfamily C member 9)
- DAPK1 (death associated protein kinase 1)
- DCAF10 (DDB1 and CUL4 associated factor 10)
- EHD3 (EH domain containing 3)
- EIF3M (eukaryotic translation initiation factor 3 subunit M)
- ELAVL1 (ELAV like RNA binding protein 1)
- ELSPBP1 (epididymal sperm binding protein 1)
- ERLIN1 (ER lipid raft associated 1)
- FERMT2 (FERM domain containing kindlin 2)
- FTSJ1 (FtsJ RNA 2'-O-methyltransferase 1)
- GFI1B (growth factor independent 1B transcriptional repressor)
- GLP2R (glucagon like peptide 2 receptor)
- GNAT1 (G protein subunit alpha transducin 1)
- HAVCR1 (hepatitis A virus cellular receptor 1)
- HAX1 (HCLS1 associated protein X-1)
- HBB (hemoglobin subunit beta)
- HESX1 (HESX homeobox 1)
- HNRNPR (heterogeneous nuclear ribonucleoprotein R)
- HSPB1 (heat shock protein family B (small) member 1)
- ID2 (inhibitor of DNA binding 2)
- IFT81 (intraflagellar transport 81)
- IL27RA (interleukin 27 receptor subunit alpha)
- IQGAP1 (IQ motif containing GTPase activating protein 1)
- ITGBL1 (integrin subunit beta like 1)
- KCNJ5 (potassium inwardly rectifying channel subfamily J member 5)
- KCNK15 (potassium two pore domain channel subfamily K member 15)
- KIFC3 (kinesin family member C3)
- KLK13 (kallikrein related peptidase 13)
- LILRB2 (leukocyte immunoglobulin like receptor B2)
- MFNG (MFNG O-fucosylpeptide 3-beta-N-acetylglucosaminyltransferase)
- MUC1 (mucin 1, cell surface associated)
- MYL9 (myosin light chain 9)
- NCAPD2 (non-SMC condensin I complex subunit D2)
- NPHS1 (NPHS1 adhesion molecule, nephrin)
- NPHS2 (NPHS2 stomatin family member, podocin)
- NRG1 (neuregulin 1)
- NUP62 (nucleoporin 62)
- OAZ2 (ornithine decarboxylase antizyme 2)
- OGFOD1 (2-oxoglutarate and iron dependent oxygenase domain containing 1)
- PDIA4 (protein disulfide isomerase family A member 4)
- PLEKHH3 (pleckstrin homology, MyTH4 and FERM domain containing H3)
- PLK1 (polo like kinase 1)
- PPARG (peroxisome proliferator activated receptor gamma)
- PPP2R5D (protein phosphatase 2 regulatory subunit B'delta)
- PRDM16 (PR/SET domain 16)
- PTBP2 (polypyrimidine tract binding protein 2)
- PTPA (protein phosphatase 2 phosphatase activator)
- PVR (PVR cell adhesion molecule)
- RASGRP2 (RAS guanyl releasing protein 2)
- RBM15B (RNA binding motif protein 15B)
- RETREG2 (reticulophagy regulator family member 2)
- RRN3 (RNA polymerase I transcription factor RRN3)
- RRP8 (ribosomal RNA processing 8)
- SFN (stratifin)
- SLC29A1 (solute carrier family 29 member 1 (Augustine blood group))
- SLC38A6 (solute carrier family 38 member 6)
- SNCA (synuclein alpha)
- SPDL1 (spindle apparatus coiled-coil protein 1)
- SRPK3 (SRSF protein kinase 3)
- TESK1 (testis associated actin remodelling kinase 1)
- TP53BP2 (tumor protein p53 binding protein 2)
- ZMIZ1 (zinc finger MIZ-type containing 1)
- ZNF821 (zinc finger protein 821)
- ZNF83 (zinc finger protein 83)
- ZNF839 (zinc finger protein 839)
- ZNF862 (zinc finger protein 862)
